# BRD-K23123734

Organism: Homo sapiens
Source: Harmonizome dataset LINCS L1000 CMAP Chemical Perturbation Consensus Signatures
Set type: small molecule perturbation
Association: gene-small molecule associations by differential expression of gene following small molecule perturbation
Measurement: gene expression by L1000 assay

Increased expression (37):
COPS7A, OTUB2, RASAL1, CD101, ALS2CL, STARD8, MEF2C, HS2ST1, LRRC75B, KRT81, DLGAP2, KDELR2, SERPINB9, SAMHD1, RHBG, ALDH3A2, SLCO1B3, TNFRSF11A, MOCOS, KRTAP5-9, LAD1, GNA15, SRC, LINC00652, RFPL1S,
TCN1, CRYM, ZFYVE9, NUDCD3, SLC22A3, GABRA4, HNMT, STYK1, NFKBIB, SKAP2, NAGA, ATRNL1

Decreased expression (37):
PRPF4 DRAP1 FGFR2 PAICS THAP9-AS1 DCUN1D2 CHAT ALDOA UNC5C BSPRY NFE2 MAP3K1 METTL22 NUP214 CRYBB2 SLC26A3 RGSL1 SNX29 FRS2 DENND5A FBXO22 SLC29A2 CEP85 TUBB2B PPAT
DUSP13B TG OSGIN2 KCNJ16 PNKP OTOF ADAM3A CRACDL PIP JAM3 UCN RBM28
